Organism: Homo sapiens
Source: Enrichr library RNAseq Automatic GEO Signatures Human
Set type: genes differentially expressed between conditions of a GEO RNA-seq study

Up-regulated or higher (250):
AARS1 ABCA1 ABI3BP ACSF3 ADAMTS16 ADM2 ADTRP AIFM2 AKR1B1 AKR1C1 AKR1C2 ALAS1 ALDH1L2 ALOXE3 AMDHD2 ANXA1 AP5Z1 APOL2 ARC ARHGEF2 ASIC3 ASNS ATF3 ATG2A ATG4B
ATP13A3 ATP6V0D2 BAIAP3 BAMBI BANP BCL2A1 BCL6 BEST1 BEX2 BEX4 BMP2 C11orf96 C3 C9orf72 CACNB1 CBS CCDC188 CCDC30 CDK2AP2 CDR2L CEBPB CEBPG CFAP20DC CHAC1 CHKB-CPT1B
CHST2 CLCN7 CLEC2D CLMP CPT1B CREB5 CRMP1 CSRNP2 CTNS CTSL CXCL3 CYP1A1 DCDC2C DDIT3 DDIT4 DNAJB11 DNAJB2 DSEL DTNA DYRK3 E2F7 EEIG1 EGR1 EML5 ENO2
ERO1B FADS3 FAM219A FAM50A FKBP15 FLYWCH1 FNIP2 FOS FTH1 FTL FZD8 GALNT12 GARS1 GCLC GCLM GCNT3 GEM GFPT2 GK GPT2 GTPBP2 HAUS6 HECW2 HERPUD1 HES4
HEY1 HMOX1 HOMER1 HSP90B1 HSPA1A HSPA1B HSPA5 HSPA6 HSPA9 HSPBAP1 IDUA IL1A IL32 IL36B IL6R ITGAX ITPR1 JARID2 JOSD1 JUNB KCP KDM6B KDM7A KITLG KLC2
KLF7 KLHL29 KRT79 LAT LURAP1L MAD1L1 MAFG MANF MAP1A MAP1LC3B MAP3K10 MAPK13 MEGF6 MICALL1 MKNK2 MMP1 MMP3 MRNIP MROH1 MSC MT1X MXD1 MYCL MYCT1 N4BP2
NAMPT NDRG1 NFKBIA NLRP1 NPIPB11 NPIPB3 NPIPB5 OSGIN1 OTUD1 P2RX4 PABPC1L PAG1 PANX2 PAPPA2 PCDH9 PDIA4 PI4KAP1 PI4KAP2 PLA2G4C PLEKHF1 PLEKHM1 PLEKHM1P1 PNRC1 POR PPFIA4
PPP1R15A PPP1R3E PPP2R5B PRDM1 PTPDC1 RBCK1 RBM19 RFX8 RND3 RP11-231C14.4 RP11-299H22.3 RP11-443P15.2 RP11-504P24.3 RP13-104F24.3 RP5-1187M17.10 RPLP0P2 SAT1 SDF2L1 SESN2 SGMS2 SLAMF7 SLC12A6 SLC12A8 SLC22A15 SLC3A2
SLC46A3 SLC7A11 SLC9A1 SOWAHC SPINK1 SPIRE1 SPOCD1 SPP1 SQSTM1 SRXN1 STRIP2 SYT7 TAGLN3 TBX2 TFRC TGIF1 TIMP1 TM4SF19 TMEM41B TPBG TPMT TPP1 TREM1 TRIB1 TRIB3
TRIM16 TRIM47 TRIML2 TSPYL2 TTPAL UGDH UNKL UPP1 VAC14 VTI1A WARS1 WBP2 WDR19 WSB1 YJEFN3 ZFP36 ZNF280A ZNF333 ZNF469 ZNF70 ZNF710 ZNF841 ZSCAN10 ZSWIM4 ZSWIM8

Down-regulated or lower (250):
CEMIP, TTC19, TGM2, SLC37A2, NCEH1, SRPX, CMTM7, CDCA5, ADD3, SAPCD2, SHCBP1, FRMD5, KRT80, DEPDC1, DCBLD2, INCENP, PDLIM1, TOP2A, CREB3L2, CDC20, UBE2C, POFUT1, NR4A3, AURKA, NFE2L3,
SPDL1, SEMA7A, KIF22, PLK1, CKAP2, CCND1, GPRC5A, MT-ATP6, FAM20C, NTM, CDCA2, ARHGAP11A, ENDOD1, CCN1, FOXD1, MTHFD1, PLK2, BDNF, AXL, TINAGL1, PHLDB2, HTRA1, VCL, GALNT10, F2R,
B4GALT1, SCG5, CDKN3, H1-0, ITGA6, TMEM106C, PLAT, PTK7, HMGB3, SKIL, PRC1, NMT2, LYPD1, EPHB6, CMTM6, KRT81, TSC22D3, ECT2, LIMCH1, NUF2, ASPM, CSGALNACT1, STMN1, PODXL2, CCNB1,
SFRP1, THBS1, SUSD5, CCN2, MCM4, BUB1B, RUMY4, TIMP3, PRR11, RACGAP1, UHRF1, ANLN, TNFRSF21, PLEKHA2, PDE5A, TXNIP, RIN2, ANKRD1, TYMS, LOXL3, SCARA3, TGFA, SOX9, PMEPA1, COL4A1,
BIRC5, PTGFRN, DHRS2, PCDHGC3, RRM2, NR4A2, MGAT5B, ARHGAP29, DLGAP5, SMAD3, LMNB1, RUMY3, CAV1, IGFBP7, KIF2C, TACC3, DIAPH3, ARHGDIB, VASN, SMC4, TRIB2, RRM1, NOG, BUB1, PBXIP1,
TGFBI, BCL2L1, TPX2, NCAPG2, GRAMD1B, TGFB2, FOXM1, FNBP1L, CNN2, SGK1, SPARC, ZWINT, SCHIP1, KCNN4, SDC1, UNG, PTPRJ, CRIM1, KPNA2, INHBA, SLC39A10, SMAD6, KIF23, PDP1, DDAH1,
AJUBA, RGS4, FRMD6, SACK1D, HMGB2, KRT8, TIMP2, DOK1, ENPP1, GTSE1, ID3, CPA4, ANXA3, CDK1, EFEMP1, ENC1, ITGBL1, NEK2, SORT1, KIF18B, ITGA10, KLF9, SMOX, PLAU, CDH2,
CHI3L1, TTK, FSTL1, HJURP, MT-CO3, CCNA2, ARHGAP18, KIF20A, KIFC1, ACTN4, SPAG5, VDR, TRHDE, TCF19, CNN3, KIF4A, IFFO2, FUCA1, AMOTL2, PLXNA4, MT-ATP8, CCNB2, PTGES, DRD2, LAMB1,
CALD1, CENPU, LMO7, CTNNAL1, AMIGO2, MYLK, CCBE1, CD99L2, PRICKLE1, DHFR, MMP2, RUNX2, CKS1B, PLK4, TMPO, MAD2L1, ARL6IP1, ARL4C, CDCA8, ANTXR1, SOCS5, MB21D2, FST, PBK, MAP3K14,
NUAK1, ELFN2, SEMA6B, COL13A1, ID1, TPM1, PLD1, MCM2, ATP8B1, PRSS23, SCG2, NID1, MTATP6P1, NUSAP1, CSF1, UBBP4, MCM3, VCAN, FN1, MARCHF4, HHIP, STMN3, THBS2, CDH24, KIF11

Gene list: Licochalcone Ht-1080 R132C Idh1 GSE137934 1
Study: GSE137934
